Gene list: LJP007 PC3 24H-GSK-1059615-0.12
Species: Homo sapiens
Database: Enrichr library LINCS L1000 Chem Pert
Set type: genes differentially expressed after treatment with a drug or compound
Resource: https://clue.io/

Up-regulated or higher (73):
- ADD3 (adducin 3)
- ANK3 (ankyrin 3)
- ANXA4 (annexin A4)
- ATP9A (ATPase phospholipid transporting 9A)
- BHLHE41 (basic helix-loop-helix family member e41)
- CCDC92 (coiled-coil domain containing 92)
- CCL5 (C-C motif chemokine ligand 5)
- CCN2 (cellular communication network factor 2)
- CCNF (cyclin F)
- CCNL2 (cyclin L2)
- CD9 (CD9 molecule)
- CDH11 (cadherin 11)
- CEACAM6 (CEA cell adhesion molecule 6)
- COL5A2 (collagen type V alpha 2 chain)
- CPB1 (carboxypeptidase B1)
- CXCL10 (C-X-C motif chemokine ligand 10)
- CXCL11 (C-X-C motif chemokine ligand 11)
- CXCR4 (C-X-C motif chemokine receptor 4)
- DEPP1 (DEPP autophagy regulator 1)
- DNAJC12 (DnaJ heat shock protein family (Hsp40) member C12)
- DUSP6 (dual specificity phosphatase 6)
- DYNLT3 (dynein light chain Tctex-type 3)
- FAM13A (family with sequence similarity 13 member A)
- GABARAPL1 (GABA type A receptor associated protein like 1)
- GOLGA8B (golgin A8 family member B)
- GRWD1 (glutamate rich WD repeat containing 1)
- HNRNPD (heterogeneous nuclear ribonucleoprotein D)
- IRS2 (insulin receptor substrate 2)
- ITGA6 (integrin subunit alpha 6)
- ITGB5 (integrin subunit beta 5)
- ITGBL1 (integrin subunit beta like 1)
- KLF9 (KLF transcription factor 9)
- LAMA3 (laminin subunit alpha 3)
- LDOC1 (LDOC1 regulator of NFKB signaling)
- LGALS4 (galectin 4)
- LXN (latexin)
- MARCKS (myristoylated alanine rich protein kinase C substrate)
- MMP11 (matrix metallopeptidase 11)
- MTMR11 (myotubularin related protein 11)
- NET1 (neuroepithelial cell transforming 1)
- OGT (O-linked N-acetylglucosamine (GlcNAc) transferase)
- OLFM4 (olfactomedin 4)
- PDK4 (pyruvate dehydrogenase kinase 4)
- PERP (p53 apoptosis effector related to PMP22)
- PLCB1 (phospholipase C beta 1)
- PLCB4 (phospholipase C beta 4)
- PLS1 (plastin 1)
- POSTN (periostin)
- PRSS23 (serine protease 23)
- PVALB (parvalbumin)
- QPCT (glutaminyl-peptide cyclotransferase)
- RARRES1 (retinoic acid receptor responder 1)
- RGS5 (regulator of G protein signaling 5)
- RNF128 (ring finger protein 128)
- S100P (S100 calcium binding protein P)
- SATB1 (SATB homeobox 1)
- SERPINE1 (serpin family E member 1)
- SIK1 (salt inducible kinase 1)
- SLC14A1 (solute carrier family 14 member 1 (Kidd blood group))
- SPARC (secreted protein acidic and cysteine rich)
- SPATA20 (spermatogenesis associated 20)
- SPP1 (secreted phosphoprotein 1)
- TCN1 (transcobalamin 1)
- TFF1 (trefoil factor 1)
- THBS1 (thrombospondin 1)
- TIMP3 (TIMP metallopeptidase inhibitor 3)
- TM4SF1 (transmembrane 4 L six family member 1)
- TRIM2 (tripartite motif containing 2)
- UGT2B15 (UDP glucuronosyltransferase family 2 member B15)
- VAMP2 (vesicle associated membrane protein 2)
- VCAN (versican)
- XIST (X inactive specific transcript)
- ZNF91 (zinc finger protein 91)

Down-regulated or lower (49):
- ADIRF (adipogenesis regulatory factor)
- AGPAT5 (1-acylglycerol-3-phosphate O-acyltransferase 5)
- BNIP3 (BCL2 interacting protein 3)
- BTG3 (BTG anti-proliferation factor 3)
- CASP7 (caspase 7)
- CCNE2 (cyclin E2)
- CDC6 (cell division cycle 6)
- CILP (cartilage intermediate layer protein)
- CX3CR1 (C-X3-C motif chemokine receptor 1)
- CYP1B1 (cytochrome P450 family 1 subfamily B member 1)
- DDX10 (DEAD-box helicase 10)
- DDX3Y (DEAD-box helicase 3 Y-linked)
- DTL (denticleless E3 ubiquitin protein ligase adapter)
- EFEMP1 (EGF-like fibulin extracellular matrix protein 1)
- FOLR1 (folate receptor alpha)
- GPM6B (glycoprotein M6B)
- GTPBP8 (GTP binding protein 8)
- HLA-DQA1 (major histocompatibility complex, class II, DQ alpha 1)
- HLA-DQB1 (major histocompatibility complex, class II, DQ beta 1)
- HSPA8 (heat shock protein family A (Hsp70) member 8)
- KIF14 (kinesin family member 14)
- KRT15 (keratin 15)
- LTF (lactotransferrin)
- MYBPC1 (myosin binding protein C1)
- NMU (neuromedin U)
- PCLAF (PCNA clamp associated factor)
- PDLIM4 (PDZ and LIM domain 4)
- PLPP3 (phospholipid phosphatase 3)
- POLE2 (DNA polymerase epsilon 2, accessory subunit)
- PROM1 (prominin 1)
- QPRT (quinolinate phosphoribosyltransferase)
- RPA3 (replication protein A3)
- RPS4Y1 (ribosomal protein S4 Y-linked 1)
- RRAGD (Ras related GTP binding D)
- RRM2 (ribonucleotide reductase regulatory subunit M2)
- S100A2 (S100 calcium binding protein A2)
- SAC3D1 (SAC3 domain containing 1)
- SERPINE2 (serpin family E member 2)
- SFN (stratifin)
- SKP2 (S-phase kinase associated protein 2)
- SLC27A3 (solute carrier family 27 member 3)
- SLC43A3 (solute carrier family 43 member 3)
- SNRK (SNF related kinase)
- STOM (stomatin)
- TACSTD2 (tumor associated calcium signal transducer 2)
- TMSB15A (thymosin beta 15A)
- TUBB2A (tubulin beta 2A class IIa)
- TYMS (thymidylate synthetase)
- YME1L1 (YME1 like 1 ATPase)
